Organism: Homo sapiens
Source: Harmonizome dataset NIBR DRUG-seq U2OS MoA Box Gene Expression Profiles
Set type: drug perturbation
Association: gene-drug perturbation associations by differential expression of gene following drug perturbation
Measurement: gene expression by RNA-seq

Increased expression (1):
- LBHD1 (LBH domain containing 1)

Gene list: BA-04-IG64_1uM
Dose=1uM, 2-{[1-(2-Mercapto-3-methyl-butyrylamino)-cyclopentanecarbonyl]-amino}-3-(4-pyrimidin-5-yl-phenyl)-propionic acid, Endothelin-Converting Enzyme (ECE) Inhibitors targeting ECE1, ECE2 (Novartis, 44334333)
Link: https://pubchem.ncbi.nlm.nih.gov/compound/44334333
